Organism: Homo sapiens
Source: Harmonizome dataset Tahoe Therapeutics Tahoe 100M Perturbation Atlas
Set type: drug perturbation
Association: gene-drug perturbation associations by differential expression of gene following drug perturbation
Measurement: gene expression by RNA-seq

Increased expression (100):
DCBLD2, TRIO, ASPH, ITGA2, FNDC3B, ALCAM, NDRG1, NAMPT, KRT7, ELL2, SLC38A1, KMT2E, GRB10, MAL2, S100A6, ACTG1, FN1, ATP1B1, TXNRD1, SREK1, UBE2E2, CAPN2, GBE1, HSP90B1, RNF145,
RPL9, MBNL1, SPAG9, CLINT1, RPS12, UBA6, RPL5, TFG, MAP4K5, NAP1L1, DSCAM, BHLHE40, SERPINB1, PTP4A2, CDCP1, CTNNA1, RAD21, RUNX1, ABTB2, NFKBIA, GOLGA4, CAB39, CCNL1, ZNF292, TNPO1,
RPL30, NR3C1, SMC4, SMAD3, RNF19A, CTNND1, RACK1, RPS3, MARCHF6, NPM1, TAF1D, GPBP1, SMURF2, DYRK1A, ERRFI1, DHX9, AREG, TOP1, RBM39, STRN3, PAPOLA, RPL37A, NRIP1, UGCG, FLNB,
MGST1, KPNB1, KIAA1217, SACK1A, ZNF207, HNRNPH1, SLMAP, ANXA5, MBOAT2, MAP3K9, COPA, RPL34, S100A10, EREG, RYK, PTK2, MATR3, KTN1, GARS1, RTN4, TBL1XR1, DHX15, SDC4, FAM3C, STK24

Decreased expression (100):
FTL, TMSB10, FTH1, IGFBP3, LDHA, POTEF, H1-0, IFI27, LPP, ENO2, LOC112694756, PARP14, IFI16, HDLBP, STAT1, IFITM3, HSPB1, LIMCH1, DSPP, CSTB, P4HA1, AHNAK, IFI6, WSB1, MAP3K13,
CALM1, RNF213, MSI2, TANC2, BZW1, LY6E, RPL8, PGBD5, CANX, MACC1, SLC2A3, OAS3, MX2, YBX1, CTSB, MDK, EIF4G2, RPLP1, TNFRSF10D, TXNIP, DDX60, ABCA1, HLA-A, MAP1LC3B, LGALS1,
TPI1, LAP3, TIMP2, GAPDH, ANKRD17, ENO1, SEMA3B, SP100, ETV6, PPDPF, NCOA2, HSP90AB1, PDLIM5, GOLGB1, PLIN2, MORF4L2, OAS2, YWHAZ, MUC20, HNRNPK, TMEM263, KLF10, ARF4, GNAI2, HSPA8,
RPS14, EMP1, EIF2AK2, PAG1, ATOSA, ARHGAP20, IFRD1, FBXO32, FOSB, RRBP1, F3, GSTP1, ZNF217, TNRC6B, SLC20A2, MX1, PRKAR2A, PITPNC1, SMARCE1, HSPA1B, ZHX2, CAPN7, ERO1A, DPP4, FOS

Gene list: Ribociclib_NCI-H2347
Ribociclib perturbation in NCI-H2347 cell line (Tahoe Therapeutics)
